Organism: Homo sapiens
Source: Enrichr library LINCS L1000 Chem Pert
Set type: genes differentially expressed after treatment with a drug or compound
Resource: https://clue.io/

Up-regulated or higher (89):
NARS1 NFIL3 PAX8 FTH1 SRPX CDKN1A IFI27 PHGDH GNPDA1 PMAIP1 STEAP1 IGF2BP3 SMAD1 CD36 DDIT3 CEBPB HBEGF GDF15 CNIH3 HMOX1 SPRY2 CXCL3 VDAC1 IFI44L PHLDA1
PSAT1 MECOM ICAM1 HMGA2 NOP16 ODC1 CHST1 MME MX2 LCN2 HERC6 MTHFD2 PTX3 NEDD4L AMDHD2 ARHGEF2 SQSTM1 PCK2 DDX21 GLRX OAS3 PNP SLC2A3 CDCP1 KYNU
RAB13 SLC3A2 TEX10 GADD45A SAT1 IFRD1 CD9 STAT1 CXCL2 DDIT4 NT5E GPM6B PARP12 SLC20A1 CXCL8 SET RRS1 HERC5 PDGFA STC2 DUSP6 CTSB ITGA6 EIF4EBP1 TXNRD1
HMGA1 MX1 FOSL1 IFI44 MMP9 IFI6 CHI3L1 SLC7A11 NQO1 PPP1R15A ISG15 ANO10 MAP4K4 TSC22D1

Down-regulated or lower (94):
- ABLIM1 (actin binding LIM protein 1)
- ACTA2 (actin alpha 2, smooth muscle)
- ACTB (actin beta)
- ALDH1A1 (aldehyde dehydrogenase 1 family member A1)
- ARHGDIB (Rho GDP dissociation inhibitor beta)
- ATP1B1 (ATPase Na+/K+ transporting subunit beta 1)
- BNIP3 (BCL2 interacting protein 3)
- BNIP3L (BCL2 interacting protein 3 like)
- CAV2 (caveolin 2)
- CCDC92 (coiled-coil domain containing 92)
- CCL2 (C-C motif chemokine ligand 2)
- CCN2 (cellular communication network factor 2)
- CD38 (CD38 molecule)
- CEACAM5 (CEA cell adhesion molecule 5)
- CEACAM6 (CEA cell adhesion molecule 6)
- CEP15 (centrosomal protein 15)
- CFLAR (CASP8 and FADD like apoptosis regulator)
- COL1A1 (collagen type I alpha 1 chain)
- COL3A1 (collagen type III alpha 1 chain)
- COL5A1 (collagen type V alpha 1 chain)
- CTNNAL1 (catenin alpha like 1)
- DNM1 (dynamin 1)
- DOK4 (docking protein 4)
- DSTN (destrin, actin depolymerizing factor)
- EDN1 (endothelin 1)
- EHD2 (EH domain containing 2)
- ENO1 (enolase 1)
- FABP7 (fatty acid binding protein 7)
- FHL1 (four and a half LIM domains 1)
- FKBP14 (FKBP prolyl isomerase 14)
- FSTL1 (follistatin like 1)
- GJA1 (gap junction protein alpha 1)
- GSTA4 (glutathione S-transferase alpha 4)
- HACD2 (3-hydroxyacyl-CoA dehydratase 2)
- HOXA10 (homeobox A10)
- ID4 (inhibitor of DNA binding 4)
- IGFBP3 (insulin like growth factor binding protein 3)
- IGFBP4 (insulin like growth factor binding protein 4)
- IGFBP5 (insulin like growth factor binding protein 5)
- IMPA2 (inositol monophosphatase 2)
- KDELR3 (KDEL endoplasmic reticulum protein retention receptor 3)
- KRT10 (keratin 10)
- LBH (LBH regulator of Wnt signaling pathway)
- LEPR (leptin receptor)
- LMOD1 (leiomodin 1)
- LOX (lysyl oxidase)
- LOXL1 (lysyl oxidase like 1)
- LXN (latexin)
- MAGED1 (MAGE family member D1)
- MAN1A1 (mannosidase alpha class 1A member 1)
- MARCKS (myristoylated alanine rich protein kinase C substrate)
- MLLT11 (MLLT11 transcription factor 7 cofactor)
- MXRA7 (matrix remodeling associated 7)
- MYL9 (myosin light chain 9)
- MYLK (myosin light chain kinase)
- NEDD9 (neural precursor cell expressed, developmentally down-regulated 9)
- NEFH (neurofilament heavy chain)
- NEFL (neurofilament light chain)
- NREP (neuronal regeneration related protein)
- NTS (neurotensin)
- OLFML3 (olfactomedin like 3)
- OXTR (oxytocin receptor)
- P3H2 (prolyl 3-hydroxylase 2)
- PAIP1 (poly(A) binding protein interacting protein 1)
- PCP4 (Purkinje cell protein 4)
- PGM1 (phosphoglucomutase 1)
- PKIG (cAMP-dependent protein kinase inhibitor gamma)
- PLAGL1 (PLAG1 like zinc finger 1)
- PLOD2 (procollagen-lysine,2-oxoglutarate 5-dioxygenase 2)
- PROM1 (prominin 1)
- PRSS23 (serine protease 23)
- PXMP2 (peroxisomal membrane protein 2)
- RBP1 (retinol binding protein 1)
- RBPMS (RNA binding protein, mRNA processing factor)
- RGS4 (regulator of G protein signaling 4)
- SELENOW (selenoprotein W)
- SERPINB9 (serpin family B member 9)
- SERPINE2 (serpin family E member 2)
- SKIC8 (SKI8 subunit of superkiller complex)
- SMPDL3A (sphingomyelin phosphodiesterase acid like 3A)
- SRSF5 (serine and arginine rich splicing factor 5)
- TES (testin LIM domain protein)
- TMEM45A (transmembrane protein 45A)
- TMSB15B (thymosin beta 15B)
- TNC (tenascin C)
- TNFSF10 (TNF superfamily member 10)
- TPM1 (tropomyosin 1)
- TPM4 (tropomyosin 4)
- TSPAN13 (tetraspanin 13)
- TSPAN6 (tetraspanin 6)
- TSPYL5 (TSPY like 5)
- TUBA4A (tubulin alpha 4a)
- TXNDC9 (thioredoxin domain containing 9)
- ZBTB38 (zinc finger and BTB domain containing 38)

Gene set: LJP009 HA1E 24H-KIN001-220-10
